CPC017 SKB 24H-isoxsuprine hydrochloride-10.0
Homo sapiens, Enrichr library LINCS L1000 Chem Pert

Set type: genes differentially expressed after treatment with a drug or compound
Resource: https://clue.io/

Up-regulated or higher (69):
SRPK3, RHOV, EPS8L2, SLC3A2, NUCB2, SLC38A6, VEGFA, BNC2, PLSCR2, SLC29A1, SOD2, PRX, SERPINB13, SLC22A1, NPY4R, SLC30A10, DTNA, PLXDC1, PODXL, SSTR3, ERC2, ITIH3, ZWILCH, SPINK2, PPP2R5B,
SLC38A7, RPL31, ARHGAP28, RNASEH2A, CRHR2, SRGN, NFIB, SQLE, RFPL2, PPIA, NQO2, CYP3A43, POLR3F, NFKBIB, ABCA6, SPPL2B, NRXN2, KCNF1, NET1, ARHGAP12, PLP1, DDX60, PLXNB1, BBS4, RFX1,
NOL7, CEP57, SNAPC3, PLS3, GDI2, RASA1, CUL9, SYTL2, RIMS2, OGFRL1, ATP2C1, SRC, POP5, SERPINB3, HAVCR1, NOP14-AS1, DNAH9, C6orf120, MEAK7

Down-regulated or lower (128):
ACAN, ACAP1, ACTG1, ADAMTS9, ADCY9, ADM, ALOX5AP, ALPL, AMIGO2, ANGPT1, ANK2, AOAH, APOC4, ARPC4, ARRB2, ASGR2, ASH1L, ATG3, ATG9A, ATP2B1, ATP6V0E1, ATP9A, ATP9B, B4GALT1, BCKDK,
BCL10, BCL6, BIRC2, BLVRA, BMP3, BRCA2, BRD4, BUB1, CA6, CACNB1, CASP8, CAV1, CCDC15, CCDC22, CCDC81, CCKBR, CCL5, CCR9, CDC16, CDHR1, CEACAM1, CERS4, CGREF1, CHD7, CHMP3,
CHRNB1, CHRNG, COPS8, CORO2B, CORT, CPS1, CPS1-IT1, CREB3L1, CRY2, CSTF2, DBP, DHRS2, DLEC1, DPM3, DPP4, EHMT1, ELAVL1, EPS8, FDFT1, FMO2, FSTL3, GHSR, GRN, GYS1, HCG4,
HDC, HEPH, HMBS, IKBKE, ITCH, KLK13, KNG1, MAPKBP1, MICALL1, MRPS2, MTCL1, MYRF, NALF2, NFE2L2, NPBWR2, NR2F6, NRF1, NUP133, PAGR1, PGAP4, PGRMC1, PLEKHJ1, PLK1, PMM2, PMP22,
PMPCA, PNLIPRP2, PRKAG2, PTPRC, RAB27A, RARB, RBM15B, RBM6, REX1BD, RSRP1, SASH3, SGF29, SSBP2, UBE2J1, USP1, WDR83OS, ZNF783, ZNF787, ZNF79, ZNF839, ZNHIT2, ZNHIT3, ZNHIT6, ZPBP, ZSCAN12,
ZSCAN16, ZYX, ZZEF1
